CPC013 HEPG2 6H-BRD-K05520923-10.0
Homo sapiens, Enrichr library LINCS L1000 Chem Pert

Set type: genes differentially expressed after treatment with a drug or compound
Resource: https://clue.io/

Up-regulated or higher (47):
DPT, ITSN1, NUP62, DSG2, CGGBP1, ANAPC5, DHRS12, LINC00472, RPIA, ERAP1, CCDC81, CD40, NPM1, ARFGEF1, NPY4R, ATF7IP2, GREM2, C5, ARID1A, AOX1, CLPP, AGL, BNC2, EPHA3, DMAC2,
LSM14A, APC2, GJD2, C2CD5, PTMA, KCNQ1, HFE, TGM2, FZD7, CBLL1, ADH5, COCH, GAS8-AS1, CLPX, GBE1, MARS1, EPB41L1, ZNF821, KCNF1, BTBD3, ACRV1, ITGA2

Down-regulated or lower (42):
CUL4B, BLK, RAI14, CAPG, ATP5MJ, RAB3GAP1, INF2, PTPN21, AOX1, COPZ2, CCL5, CD4, AHCYL2, IL6ST, CEP85, TCERG1, C2, TDRD3, EML3, ACSL5, HFE, HTR5A, FAM120A, CHD7, H2AC16,
PIGB, CCL18, PWP1, CARMIL1, ATP2A3, ADAM17, DNAJC4, CYP4A11, CENPC, CD3G, PTPRK, ENDOU, TF, AUP1, BLM, FAM131B, MYO1F
